CPC004 HT29 6H-ch 55-10.0
Homo sapiens, Enrichr library LINCS L1000 Chem Pert

Set type: genes differentially expressed after treatment with a drug or compound
Resource: https://clue.io/

Up-regulated or higher (60):
NREP, PHGDH, PTK2B, TWF2, FDFT1, CD84, ST3GAL6, HLTF, ERLIN1, RITA1, AMT, APOOL, HADHA, IFNA2, AICDA, CDHR1, CEP97, APBB2, HSPH1, EP300, MISP, HSP90B1, FBXO11, EOLA1, AMOT,
CEBPE, SMC1A, CASKIN2, TMEM258, ARL4C, DICER1, ANXA2P1, CLN3, ATP6V1C1, SH3BP5, ARRB2, ANKRD12, ALDOB, USP14, AOX1, NPBWR2, CD81, FN1, DNPH1, SYNGR3, DTL, RARB, PMPCA, MELK, POLG2,
RAC2, ZNF586, PNLIPRP2, ERGIC3, NR2F6, IGHM, ITGB3, AMZ2, MBNL2, INVS

Down-regulated or lower (20):
ATP6V0A1, IL22RA1, NSUN7, DUT, SMYD3, GTF2E2, PIP, NEU2, TANC2, PIGF, DUSP7, TALDO1, TNFRSF11B, PIP4K2A, NALF2, UBR5, ALOX5AP, DYNLL1, MIIP, ZXDB
